# CPC007 A549 6H-BRD-K58679021-10.0

Organism: Homo sapiens
Source: Enrichr library LINCS L1000 Chem Pert
Set type: genes differentially expressed after treatment with a drug or compound
Resource: https://clue.io/

Up-regulated or higher (46):
C2CD5, FAM149B1, BAHCC1, GLCE, CCL18, ZNF862, HEMK1, CDH3, HBB, MAIP1, IGFBP2, PDIA6, IGFBP1, IL27RA, ATP6V0E1, NQO2, KLHL26, KCTD5, ARHGAP28, SNCA, DUSP10, TRIM13, SLC5A6, HTR3A, ASRGL1,
CACNG5, AMDHD2, COIL, DVL2, EDEM1, DLEC1, C5, CETN3, ADCY2, CACNG4, NOS3, PPP1R14B, APOA1, CCL25, OXA1L, APEH, HADHB, DNAH9, ARHGAP33, CSN1S1, GPR22

Down-regulated or lower (39):
- ABCB6 (ATP binding cassette subfamily B member 6 (LAN blood group))
- ACO2 (aconitase 2)
- AFF3 (ALF transcription elongation factor 3)
- ALDOA (aldolase, fructose-bisphosphate A)
- ARL1 (ARF like GTPase 1)
- ATP5MG (ATP synthase membrane subunit g)
- BMAL1 (basic helix-loop-helix ARNT like 1)
- BPIFA1 (BPI fold containing family A member 1)
- CCL8 (C-C motif chemokine ligand 8)
- CCND3 (cyclin D3)
- CD164 (CD164 molecule)
- CDK6 (cyclin dependent kinase 6)
- CIAPIN1 (cytokine induced apoptosis inhibitor 1)
- CLEC1B (C-type lectin domain family 1 member B)
- COLGALT2 (collagen beta(1-O)galactosyltransferase 2)
- CPNE6 (copine 6)
- DGCR6L (DiGeorge syndrome critical region gene 6 like)
- DUSP3 (dual specificity phosphatase 3)
- EFCAB11 (EF-hand calcium binding domain 11)
- EIF1AX (eukaryotic translation initiation factor 1A X-linked)
- EML3 (EMAP like 3)
- EPAS1 (endothelial PAS domain protein 1)
- ETF1 (eukaryotic translation termination factor 1)
- FMO5 (flavin containing dimethylaniline monoxygenase 5)
- HCG4B (HLA complex group 4B)
- HFE (homeostatic iron regulator)
- HSPH1 (heat shock protein family H (Hsp110) member 1)
- INO80B (INO80 complex subunit B)
- KIR3DL1 (killer cell immunoglobulin like receptor, three Ig domains and long cytoplasmic tail 1)
- MELK (maternal embryonic leucine zipper kinase)
- NFIB (nuclear factor I B)
- NR0B1 (nuclear receptor subfamily 0 group B member 1)
- NUS1P3 (NUS1 pseudogene 3)
- PTMA (prothymosin alpha)
- RASA1 (RAS p21 protein activator 1)
- RECK (reversion inducing cysteine rich protein with kazal motifs)
- TAFAZZIN (tafazzin, phospholipid-lysophospholipid transacylase)
- TMEM109 (transmembrane protein 109)
- XBP1 (X-box binding protein 1)
